Gene list: BRD-A89947015
Species: Homo sapiens
Database: Harmonizome dataset LINCS L1000 CMAP Chemical Perturbation Consensus Signatures
Set type: small molecule perturbation
Association: gene-small molecule associations by differential expression of gene following small molecule perturbation
Measurement: gene expression by L1000 assay

Increased expression (192):
PFN2, WBP1L, RAB13, TCL6, TCEAL4, VPS51, NBAS, SF3B2, CAPN1, MACROD1, ARMCX6, WDFY3, RAB1B, EIPR1, RRAGD, COX15, IL4R, PLTP, RBL2, UROD, SKIC2, TPCN1, ATP2A3, THRA, ENTPD3,
FBXW4, TNFAIP8, FBXO7, POU6F1, FANCG, MAN1C1, EPHX1, VPS35L, HGSNAT, KRT15, MAGED1, LHPP, LMF1, TPST2, FAM184A, SMARCD1, CSTPP1, TERF2, PSMB4, TSC2, PLCH1, BLTP1, DGLUCY, UCP2, TBC1D13,
NUDCD3, PDE1A, WDR59, FHIT, CRTAP, HDAC6, MR1, ERLIN2, PLOD2, OGFOD2, ARHGEF10L, AMT, GTF2E2, PHF21A, NUMA1, DENND4B, GCNT1, TBC1D5, GORASP1, ERLIN1, VPS33B, NRTN, AHSG, SIPA1L1, DPP3,
YIF1A, CPNE1, PGAP3, PACRG, LETMD1, SRPRB, NMB, INTS9, TBL3, TBC1D16, MSRB2, ARL2, DZANK1, MYLK, ME3, DPF2, STIM1, KYAT1, TSPYL5, CRTAM, USP14, MMP9, P2RY13, SLC43A1, UBXN1,
UCHL1, IFT46, FIBP, GLG1, MIR124-1HG, H2AX, UBXN6, ZMYM3, SHANK2, KCTD7, EXTL2, FPR1, WDR13, ORAI3, TAF6, AIP, CYP1B1, BSCL2, ARHGAP1, STAT6, TCN1, PATZ1, SOCS1, FAM149A, DDHD2,
LY75, ZER1, APOA2, HTT, GSDMB, PIK3R1, PARL, INTS5, PIK3CB, NDUFV1, MCF2L, ST18, CLASP1, DHRS1, TRMT1L, CUTC, ADGRG3, PIGV, KAT5, ZNF580, SSRP1, ARMCX1, MMS19, LRRN2, SURF1,
BBS1, ZHX3, EDC4, C3AR1, LGMN, SPHK2, ATP2C1, NDRG3, SLC38A10, ANXA11, LTF, ABCB6, LAPTM4B, GRAMD4, RCC1L, USP11, IQCK, PAPOLG, E2F6, RTN3, PTK2B, NALF2, UBE2C, DIP2C, DYNLRB1,
NFAT5, ENC1, GABRA6, PSME3IP1, RBM4B, SEC16A, ERCC5, CHMP7, C1GALT1, CXCL2, NELFB, COL4A4, ZIC1, CST7, ELF5, UBE4B, ZDHHC4

Decreased expression (230):
FEZ1, CDH5, UFM1, ZNF550, WNT7A, EFCC1, ACVRL1, EFNB1, PDZD2, KCNK13, ETS1, LSP1, FGF22, KLHL4, ROBO4, SLC24A2, ANGPT2, TH, SLC7A4, DKK3, ALLC, OR6A2, GCM1, GPR15, IFI27,
CLDN11, PREX2, CYP19A1, CYP11A1, SRY, INSL6, TMA7, CRHR2, HNRNPK, PCDH8, ARR3, CHRNA6, AVPR1B, ZNF207, TOB1, GRAP, DCHS1, CTNNAL1, CAMK4, KIF23, EPHA5, STK10, RAB30, ASCC3, PLA2G2F,
EIF3J, ELOVL4, P2RY4, PGM5, CHD1, TBX1, RCVRN, GRPEL1, CALCRL, FOXD2, ZC3H15, WBP4, SKA1, PRPH, IPO8, SCAI, CTNNB1, SYPL1, OAS3, MRPL33, IFI44, HCRTR1, CHODL, ELOC, EMCN,
MCL1, VPS53, SCN7A, POM121L2, LRRC3, RNF14, PPP2CA, S1PR1, MAGEA1, KMT5A, NAA16, IARS1, IFITM3, FBXO24, PELI1, CDSN, FOXN3-AS2, RAPGEF4, GJA5, ESM1, NPPA, CRYGC, EDN1, UBE2K, GALR1,
ABO, DNAJB5, KITLG, POLR2D, TRHR, MSH4, COQ8B, COQ6, S1PR5, TOMM22, NAP1L1, GJC1, MATR3, RNASEH1, SOX18, PRRG3, KANSL3, STAT2, SSR1, GPC4, ARK2N, OAS2, COL4A2, ARSF, INO80D,
CPA4, ATF4, RABGGTB, KPNA2, TAF9B, CSH1, RAN, ERBB3, RLBP1, ZFR, TYROBP, RHOA, HABP4, GADD45A, MGST2, BTNL3, CLEC1A, NPM1, CLDN17, TNNI3, TMOD3, STRN, OR2W1, SLC17A4, BRME1,
GOLPH3, CYCS, DNAJC2, NCS1, ZSCAN2, FRMD8, ACSM1, MSLN, HSPA9, TACR3, TIGAR, SLC9A3, SNRK, PLXNB3, NDST4, TEX13A, LLPH, PADI3, GIPR, CRLF3, HSD17B1, SPRY4, TRA2A, LRIG2, FRMPD1,
CYP21A2, VWA7, ITPRID2, DDA1, NAALAD2, MRPL41, NOL12, HLA-G, FNTB, NFYB, ACP1, MC5R, R3HDM4, CORO1C, IVD, LCP1, SEMA3B, CNOT6, MAFK, MOB3B, SLC6A4, NR5A1, COPS5, GPR4, THBS1,
PRIM2, GCK, CBX4, RMND5A, RPGR, NCBP1, ADPRH, IDH3A, IFI44L, MAGEA4, ATG3, KLK14, MSI1, TAGLN2, ZBTB7C, PTPRZ1, RBM39, FAM13B, GRM2, ST8SIA2, UTRN, COQ2, COL4A1, CYP2J2, TAPT1,
SLC25A32, EIF2S3, RPUSD2, EHD4, TMED10
